Dihydroartemisinin_LS 180
Homo sapiens, Harmonizome dataset Tahoe Therapeutics Tahoe 100M Perturbation Atlas

Dihydroartemisinin perturbation in LS 180 cell line (Tahoe Therapeutics)

Set type: drug perturbation
Association: gene-drug perturbation associations by differential expression of gene following drug perturbation
Measurement: gene expression by RNA-seq

Increased expression (100):
- LDHA (lactate dehydrogenase A)
- RPL3 (ribosomal protein L3)
- KRT18 (keratin 18)
- VEGFA (vascular endothelial growth factor A)
- RPL13A (ribosomal protein L13a)
- ITGA6 (integrin subunit alpha 6)
- CANX (calnexin)
- LMO7 (LIM domain 7)
- EEF2 (eukaryotic translation elongation factor 2)
- SPTBN1 (spectrin beta, non-erythrocytic 1)
- AREG (amphiregulin)
- FLNB (filamin B)
- MYH9 (myosin heavy chain 9)
- HNRNPA1 (heterogeneous nuclear ribonucleoprotein A1)
- HDLBP (high density lipoprotein binding protein)
- RPL18A (ribosomal protein L18a)
- SRRM2 (serine/arginine repetitive matrix 2)
- APP (amyloid beta precursor protein)
- PPP1R15A (protein phosphatase 1 regulatory subunit 15A)
- EIF1 (eukaryotic translation initiation factor 1)
- FAT1 (FAT atypical cadherin 1)
- DSPP (dentin sialophosphoprotein)
- EZR (ezrin)
- MPRIP (myosin phosphatase Rho interacting protein)
- H1-0 (H1.0 linker histone)
- ONECUT3 (one cut homeobox 3)
- HSP90AB1 (heat shock protein 90 alpha family class B member 1)
- TMSB4X (thymosin beta 4 X-linked)
- DDIT4 (DNA damage inducible transcript 4)
- DSCAM (DS cell adhesion molecule)
- EIF3A (eukaryotic translation initiation factor 3 subunit A)
- MYO1E (myosin IE)
- MYH14 (myosin heavy chain 14)
- AGAP1 (ArfGAP with GTPase domain, ankyrin repeat and PH domain 1)
- ERRFI1 (ERBB receptor feedback inhibitor 1)
- AHNAK (AHNAK nucleoprotein)
- HSPA8 (heat shock protein family A (Hsp70) member 8)
- APLP2 (amyloid beta precursor like protein 2)
- TTC3 (tetratricopeptide repeat domain 3)
- NCOR2 (nuclear receptor corepressor 2)
- HNRNPU (heterogeneous nuclear ribonucleoprotein U)
- EXT1 (exostosin glycosyltransferase 1)
- TAF15 (TATA-box binding protein associated factor 15)
- SET (SET nuclear proto-oncogene)
- RPS4X (ribosomal protein S4 X-linked)
- ITPRID2 (ITPR interacting domain containing 2)
- MACF1 (microtubule actin crosslinking factor 1)
- PLEC (plectin)
- TAF1D (TATA-box binding protein associated factor, RNA polymerase I subunit D)
- RPL11 (ribosomal protein L11)
- NEBL (nebulette)
- PIGR (polymeric immunoglobulin receptor)
- CD55 (CD55 molecule (Cromer blood group))
- ANXA11 (annexin A11)
- NUMA1 (nuclear mitotic apparatus protein 1)
- TPM3 (tropomyosin 3)
- SUPT5H (SPT5 homolog, DSIF elongation factor subunit)
- SAMD4A (sterile alpha motif domain containing 4A)
- RPL4 (ribosomal protein L4)
- CLIP2 (CAP-Gly domain containing linker protein 2)
- LAMB3 (laminin subunit beta 3)
- MANF (mesencephalic astrocyte derived neurotrophic factor)
- ZFAND3 (zinc finger AN1-type containing 3)
- PATJ (PATJ crumbs cell polarity complex component)
- EIF4A2 (eukaryotic translation initiation factor 4A2)
- TNFRSF21 (TNF receptor superfamily member 21)
- PCBP2 (poly(rC) binding protein 2)
- CADPS (calcium dependent secretion activator)
- SLC7A11 (solute carrier family 7 member 11)
- DYNC1H1 (dynein cytoplasmic 1 heavy chain 1)
- BACE2 (beta-secretase 2)
- CEMIP (cell migration inducing hyaluronidase 1)
- KDM3A (lysine demethylase 3A)
- NAB1 (NGFI-A binding protein 1)
- CPNE1 (copine 1)
- MCL1 (MCL1 apoptosis regulator, BCL2 family member)
- MYO18A (myosin XVIIIA)
- KCNK1 (potassium two pore domain channel subfamily K member 1)
- DNM2 (dynamin 2)
- KLF5 (KLF transcription factor 5)
- RBM39 (RNA binding motif protein 39)
- AARS1 (alanyl-tRNA synthetase 1)
- SOS1 (SOS Ras/Rac guanine nucleotide exchange factor 1)
- LAMA4 (laminin subunit alpha 4)
- TTC17 (tetratricopeptide repeat domain 17)
- TANC1 (tetratricopeptide repeat, ankyrin repeat and coiled-coil containing 1)
- CALR (calreticulin)
- MYO5B (myosin VB)
- NPM1 (nucleophosmin 1)
- HDGF (heparin binding growth factor)
- AFF1 (ALF transcription elongation factor 1)
- YTHDC1 (YTH N6-methyladenosine RNA binding protein C1)
- GRB10 (growth factor receptor bound protein 10)
- DNAJC5 (DnaJ heat shock protein family (Hsp40) member C5)
- SVIL (supervillin)
- TPM4 (tropomyosin 4)
- GDF15 (growth differentiation factor 15)
- SQSTM1 (sequestosome 1)
- HERC4 (HECT and RLD domain containing E3 ubiquitin protein ligase 4)
- CTBP2 (C-terminal binding protein 2)

Decreased expression (100):
- GAPDH (glyceraldehyde-3-phosphate dehydrogenase)
- HSP90B1 (heat shock protein 90 beta family member 1)
- HSPA5 (heat shock protein family A (Hsp70) member 5)
- MUC6 (mucin 6, oligomeric mucus/gel-forming (gene/pseudogene))
- HSP90AA1 (heat shock protein 90 alpha family class A member 1)
- TMSB10 (thymosin beta 10)
- MUC5AC (mucin 5AC, oligomeric mucus/gel-forming)
- NDRG1 (N-myc downstream regulated 1)
- HMGA1 (high mobility group AT-hook 1)
- GPRC5A (G protein-coupled receptor class C group 5 member A)
- NPSR1 (neuropeptide S receptor 1)
- PHLDA1 (pleckstrin homology like domain family A member 1)
- PTBP3 (polypyrimidine tract binding protein 3)
- TPT1 (tumor protein, translationally-controlled 1)
- POTEF (POTE ankyrin domain family member F)
- TNS4 (tensin 4)
- TXNIP (thioredoxin interacting protein)
- GPHN (gephyrin)
- PDIA3 (protein disulfide isomerase family A member 3)
- SERPINB1 (serpin family B member 1)
- RPL21 (ribosomal protein L21)
- RPL35A (ribosomal protein L35a)
- RPLP0 (ribosomal protein lateral stalk subunit P0)
- UBA6 (ubiquitin like modifier activating enzyme 6)
- KRT19 (keratin 19)
- SCD (stearoyl-CoA desaturase)
- FOSL1 (FOS like 1, AP-1 transcription factor subunit)
- PFN1 (profilin 1)
- S100A6 (S100 calcium binding protein A6)
- RPS6 (ribosomal protein S6)
- CD46 (CD46 molecule)
- PERP (p53 apoptosis effector related to PMP22)
- ITPR2 (inositol 1,4,5-trisphosphate receptor type 2)
- PPDPF (pancreatic progenitor cell differentiation and proliferation factor)
- ZNF292 (zinc finger protein 292)
- VDAC1 (voltage dependent anion channel 1)
- HILPDA (hypoxia inducible lipid droplet associated)
- HMGCS1 (3-hydroxy-3-methylglutaryl-CoA synthase 1)
- RPS25 (ribosomal protein S25)
- CALM1 (calmodulin 1)
- TFF3 (trefoil factor 3)
- RPLP2 (ribosomal protein lateral stalk subunit P2)
- S100A10 (S100 calcium binding protein A10)
- TMBIM6 (transmembrane BAX inhibitor motif containing 6)
- TUBA1B (tubulin alpha 1b)
- RPS19 (ribosomal protein S19)
- GBE1 (1,4-alpha-glucan branching enzyme 1)
- MLEC (malectin)
- RPL36A (ribosomal protein L36a)
- LGALS4 (galectin 4)
- RPS24 (ribosomal protein S24)
- ACTG1 (actin gamma 1)
- NUCKS1 (nuclear casein kinase and cyclin dependent kinase substrate 1)
- LGR4 (leucine rich repeat containing G protein-coupled receptor 4)
- INSIG1 (insulin induced gene 1)
- HERPUD1 (homocysteine inducible ER protein with ubiquitin like domain 1)
- IBTK (inhibitor of Bruton tyrosine kinase)
- TMEM123 (transmembrane protein 123)
- CYB5R3 (cytochrome b5 reductase 3)
- RPL7A (ribosomal protein L7a)
- RYBP (RING1 and YY1 binding protein)
- CBX3 (chromobox 3)
- FOS (Fos proto-oncogene, AP-1 transcription factor subunit)
- TM9SF3 (transmembrane 9 superfamily member 3)
- PTPRR (protein tyrosine phosphatase receptor type R)
- CDC42SE2 (CDC42 small effector 2)
- MAGT1 (magnesium transporter 1)
- TOP2A (DNA topoisomerase II alpha)
- EGR1 (early growth response 1)
- SLC12A2 (solute carrier family 12 member 2)
- DLG1 (discs large MAGUK scaffold protein 1)
- LYZ (lysozyme)
- RPS2 (ribosomal protein S2)
- MUC17 (mucin 17, cell surface associated)
- GSTP1 (glutathione S-transferase pi 1)
- FHIT (fragile histidine triad diadenosine triphosphatase)
- PHGR1 (proline, histidine and glycine rich 1)
- FTH1 (ferritin heavy chain 1)
- YWHAZ (tyrosine 3-monooxygenase/tryptophan 5-monooxygenase activation protein zeta)
- S100A9 (S100 calcium binding protein A9)
- EIF3M (eukaryotic translation initiation factor 3 subunit M)
- ITGB1 (integrin subunit beta 1)
- BRWD1 (bromodomain and WD repeat domain containing 1)
- EXOC1 (exocyst complex component 1)
- FBXO33 (F-box protein 33)
- B3GNT5 (UDP-GlcNAc:betaGal beta-1,3-N-acetylglucosaminyltransferase 5)
- FERMT1 (FERM domain containing kindlin 1)
- CCNI (cyclin I)
- ATP11B (ATPase phospholipid transporting 11B (putative))
- RPL9 (ribosomal protein L9)
- CYP51A1 (cytochrome P450 family 51 subfamily A member 1)
- NME2 (NME/NM23 nucleoside diphosphate kinase 2)
- UQCRB (ubiquinol-cytochrome c reductase binding protein)
- SEL1L (SEL1L adaptor subunit of SYVN1 ubiquitin ligase)
- ARF4 (ARF GTPase 4)
- USP3 (ubiquitin specific peptidase 3)
- CLTC (clathrin heavy chain)
- RPL15 (ribosomal protein L15)
- LCOR (ligand dependent nuclear receptor corepressor)
- CDK6 (cyclin dependent kinase 6)
